Gene list: CPC006 SW948 6H-BRD-K86574132-48.0
Species: Homo sapiens
Database: Enrichr library LINCS L1000 Chem Pert
Set type: genes differentially expressed after treatment with a drug or compound
Resource: https://clue.io/

Up-regulated or higher (55):
ADH5 AHCYL2 ARHGAP28 ARID4B ASAP2 BBS4 CARMIL1 CBLL1 CCKAR CGA CHRNG CRBN CREB1 DECR2 EID1 EPS8 ERG GYS1 HEBP1 HLF HLTF HTR5A ID4 IDUA IFI44L
IGHM IGHMBP2 IGLV6-57 IL17RC IL27RA ITGB3 ITSN2 KNG1 MVB12B NAV2 NPBWR2 NPRL3 NR2F6 NRXN2 OGT P2RY14 PMP22 PMPCA PNLIPRP2 PPFIBP2 PPIA PRDM5 PREPL PRPF4 PTK2B
RELB ST3GAL6 TM4SF1 TRIM13 UTP14A

Down-regulated or lower (17):
- AAK1 (AP2 associated kinase 1)
- ANKRD36BP2 (ankyrin repeat domain 36B pseudogene 2)
- APBB2 (amyloid beta precursor protein binding family B member 2)
- ATP2B2 (ATPase plasma membrane Ca2+ transporting 2)
- CENPC (centromere protein C)
- CNIH1 (cornichon family member 1)
- DNAJC4 (DnaJ heat shock protein family (Hsp40) member C4)
- EML3 (EMAP like 3)
- ERBB3 (erb-b2 receptor tyrosine kinase 3)
- GPR31 (G protein-coupled receptor 31)
- NOP14-AS1 (NOP14 antisense RNA 1)
- NOP16 (NOP16 nucleolar protein)
- NRAS (NRAS proto-oncogene, GTPase)
- PKLR (pyruvate kinase L/R)
- RPL18 (ribosomal protein L18)
- SCP2 (sterol carrier protein 2)
- SOX11 (SRY-box transcription factor 11)
